# Jmjd3 Ebpβ-Centered Exert Oncorepressor GSE101891 1

Organism: Homo sapiens
Source: Enrichr library RNAseq Automatic GEO Signatures Human
Set type: genes differentially expressed between conditions of a GEO RNA-seq study

Up-regulated or higher (250):
SIGLEC12, FAM30C, HLA-B, SUSD3, ANTXRL, NBPF15, PPP1R3E, KCTD7, TNFSF10, STAT5A, ICAM3, TOR1B, SLC44A2, PTGDR2, PAQR8, FAM135A, HOMEZ, PLEKHG4, DLK1, CSF1R, IFRD1, RNF145, FNBP1, EPOR, STX1A,
HDC, EGR1, DOCK6, RCSD1, ELFN1, GAA, SEMA3G, CACNB1, PLEKHG5, CCNG2, ADGRA2, IL10RA, SLC2A3, GPR68, MSANTD4, ABTB1, PCYOX1L, ENO2, PDE4A, ADAMTS10, TPM4, SLC20A1, TNFAIP8, COL7A1, TIA1,
ABRAXAS1, H6PD, DLL1, EBF4, LARGE1, N4BP2L1, RAB3D, IQSEC3, ANXA8L1, PRG2, CCL5, ANTXR2, B4GALT5, PTPRN2, CAMK1, STC2, DCUN1D3, HLA-E, ORAI3, RAB37, NPAT, MAP1A, CACNA2D4, TPP1, ACTA2,
EFEMP2, HSD17B1, TPSB2, STARD5, PFKFB4, EMID1, TICAM1, EMILIN2, TPCN1, CR1, NIBAN2, ACCS, TRMT1L, SH3PXD2A, FAM30B, FAM220A, LCN10, ITGAX, PTAFR, DNM1, RP11-295K3.1, TSPAN32, GGT5, MOSPD2, KRCC1,
PRDM8, WDR54, RHEX, LRFN1, KLHDC8B, HLA-C, ENO1P4, IRS2, TMEM117, ZNF391, SH3BP5, TMEM229B, MEX3A, TMEM54, CD48, CEP162, ANXA8, EXD3, SLC9A3, ZSWIM4, C21orf58, MXRA8, DFFA, HRH1, ZKSCAN1,
BTBD8, SLC39A11, RHOH, IDS, TMOD2, PALM, TNFRSF14, BNIP3L, SNN, TTC7B, CALCOCO1, GID4, ZNF616, GATA2, GNB5, IFI16, ABCB10P1, ADAM11, MINDY1, LCN6, PLXND1, IL32, CD300A, RNF24, CYFIP2,
SPACA9, CXCL8, ABHD14B, TMEM107, CIPC, IFIT2, ANO7, MICAL2, CRELD1, NMNAT1, HLA-DMB, DHRS9, PSMB9, KDM6B, PECAM1, SEC31B, ANK1, CCDC146, RP11-111M22.2, CTD-2331H12.8, LPAR5, ASIC1, TRDC, CTSW, FBXL4,
WDR5B, ALDOC, SMIM14, IL17RA, ARSG, TRAC, CAMK1D, HAL, RAB7B, ACBD4, PLD3, FBXO10, KBTBD11, FCGR2B, SPINT1, PIK3R6, SLCO2A1, PNRC1, ZNF555, IL16, ITGA6, CRYL1, KCTD21, PHLDA1, ELK3,
RASA4, C11orf21, RGS18, CD2, RARRES2P2, ST8SIA4, INCA1, LHPP, LIAT1, AFTPH, TNFRSF25, SNAPC1, XYLT1, ABCA7, ITPRIP, ETS1, MBOAT7, SLC48A1, SIGLEC17P, TXNIP, AC096949.1, BTN3A1, ABCA3, STAMBPL1, ZNF343,
ZNF322, RIBC2, JRKL, MMP25, MST1, TEX19, C5orf34, TNFSF14, GJA1, ZNF189, CGNL1, PELI3, BLACE, NT5DC4, ANGPTL2, DUSP6, ACE, CFAP70, HELZ2, FHL1, WDR31, NDRG1, SEMA3F, ACRBP, COL5A1

Down-regulated or lower (250):
RCL1, COX5A, KRT10, MTARC1, S100A9, YARS1, SFPQ, KLHDC4, SLC25A1, DDX39A, SMYD5, PPRC1, NOL9, HLX, POLG, CDK2AP1, PRTN3, UCK2, DUSP2, PLCG1, SMPD4, ADGRB1, BRD9, ABCF1, PIF1,
ACAT2, KEAP1, ZNF587B, GARS1, NDUFAF5, S100A8, NELFCD, FASN, CDK11B, CTPS1, DUS3L, HNRNPM, GTF3C2, CD36, PRPF3, TEX30, EIF5A, AKAP8, DDX56, SNRPA1, EFNB1, DBI, TP53INP2, CXCR3, MT-ND6,
EMG1, GRK3, EIF1, BMF, ETS2, PHGDH, DDX39B, DNAJC11, PPIB, NEIL1, SGPP2, HCFC1, PPAN-P2RY11, MPO, LGR4, YRDC, PTBP1, DHCR7, EPCAM, CCNB2, RP11-2C24.9, PTX3, ATF5, STMN3, NCALD,
MRTO4, CENPV, SCD, MTRNR2L12, SLC5A6, FKBP11, IDI1, SUPV3L1, VIT, TRMT10C, LSS, MYBPH, ETFA, PPIF, PRR22, ERBB4, NFKBIA, LANCL2, PHACTR3, PKM, COL27A1, ZNF652, NRG4, MRPL27, MARS1,
KCNJ14, SMG5, CHI3L1, TIMM44, UST, UAP1L1, NR2F1, CCND2, PCSK5, MCM7, PADI4, P2RY11, CYFIP1, CTSG, TMEM87A, DDX23, HP, INPP4B, CIAO2A, MYOF, RTEL1-TNFRSF6B, PSPC1, FADS2, TMEM145, HSPA9,
RGMA, FXN, CSK, MORF4L1, PRMT2IP, TSFM, FABP5, PSMA4, PLEK, ASNS, GTPBP4, COMTD1, ECSIT, STEAP3, LTV1, DRAM1, EPB41L4A, GAL, NOP2, MTND1P23, THSD1, STARD7, SLC7A11, GLYCTK, BMP2,
GRWD1, KCNK17, IL1RN, HMGN5, AMN, INSIG1, ZNF618, IMP3, ARMC5, FLT3, PTPN3, CLN6, CLUH, PSAT1, LONP1, MTHFD1L, ASTL, POU2F2, ZNF121, MT-CO3, GCDH, ARPIN-AP3S2, CCNL2, EIF3B, PES1,
POLR3H, DEFA4, ARPC4, IDH3B, C5AR1, POPDC3, UQCRFS1, PMPCA, GTF3C6, DEFA1, MRPL46, ID2, MT-CO1, CTU2, RAC1, DDX51, TIMM17A, IBA57, FOXM1, SHROOM2, ZNF276, BCAT1, HNRNPH1, ADAMTS15, WDR6,
NPIPB11, SEZ6L2, FUS, SREBF1, RP11-159D12.5, PPM1H, MGST1, ATAD3B, DCUN1D5, DHX37, PLPPR3, CLPB, RAC3, POLE, NAGPA, NKD2, POLRMT, MTRNR2L8, RNF126, FBLN1, SETD1A, RPS26, MTRNR2L1, EMC8, HNRNPH3,
MASP2, MMP2, AKT1S1, TONSL, AEN, ZNF385A, MT-ATP6, CYP27B1, TMEM273, RAVER1, KAZN, LETM1, SORD2P, GIGYF1, PUF60, WDR62, SLC2A1, RASGRP3, LGALS9, ABCA13, SF1, MT-CO2, SUMO3, CRLF1, MT1X

Study: GSE101891
